# GSE236437 2 V 1 ALDOSTERONE HUMAN

Organism: Homo sapiens
Source: Enrichr library RummaGEO DrugPerturbations 2025
Set type: genes differentially expressed after treatment with a drug or compound
Resource: https://rummageo.com/

Down-regulated or lower (15):
CCND2, TMEM47, ATP1B4, LORICRIN, SLC30A1, RNF150, HSFX2, NCEH1, APOBEC4, LY6G5C, ARHGAP6, ADH1B, STBD1, CLDN3, IZUMO2

Study: GSE236437
